Organism: Homo sapiens
Source: Enrichr library LINCS L1000 Chem Pert Consensus Sigs
Set type: genes differentially expressed after treatment with a drug or compound
Resource: https://maayanlab.cloud/sigcom-lincs/#/Download

Up-regulated or higher (248):
A2M, ABCC4, ACACA, ACP5, ACSM3, ACTR2, ADAM12, ADAT1, ADI1, AHNAK2, AK1, AKR1B1, ALDH1A2, ALDH1A3, ALOX5AP, ANKRD10, AP1S1, AP2B1, AQP3, ARPP19, ASRGL1, ATG7, BASP1, BEX3, BIK,
BSG, BTG3, BTK, C1QA, C3, CA2, CACNA2D2, CALD1, CALR, CARS2, CAV1, CAV2, CCDC86, CCL20, CD52, CD69, CD74, CDCP1, CEACAM1, CFB, CGA, CHMP4A, CLIC4, CLTC, CNP,
COCH, COL1A2, COL4A5, COL6A3, COLEC12, CORO1C, CPM, CREB3L2, CRYM, CSRP1, CWH43, CXADR, CYB5R2, CYCS, DAB2, DCLK1, DCTN4, DUSP1, DUSP14, ECM1, EHF, ENO2, ENPP2, EPHA3, ESR1,
ESRP1, F3, FBLN1, FBN1, FGFBP1, FHOD3, FLRT3, FOXF1, FPR3, FXYD3, GALNT7, GBE1, GNG11, GPM6B, GPNMB, GRIA2, GSN, GUCY1A1, GYS1, HGD, HMG20B, IFITM1, IFITM2, IFITM3, IKBKE,
IL1R1, IL7R, ISG20, ITGA6, KDELR3, KLK11, KLK2, KLK3, KPNA4, KPNB1, KRT13, KRT17, KRT18, KRT23, LITAF, LMAN1, LPAR1, LTF, MAP2K6, MAP7, MBNL2, MED1, MEIS2, MMD, MME,
MMP12, MMP7, MOCOS, MSMB, MUC5B, MXRA5, MYO1E, NBL1, NCBP1, NDNF, NDRG1, NEFH, NKX3-1, NNMT, NPY, NQO1, NRP1, NVL, OLFM4, OPHN1, OSBPL10, OSMR, PAM, PARVA, PBX3,
PCSK1, PCTP, PDZK1IP1, PENK, PERP, PGAM1, PIP4K2B, PIR, PKM, PLAT, PLAU, PMEPA1, PRAME, PREPL, PRSS21, PSMB8, PSMD5, PSME3, PTCH1, PTPRM, PTPRO, PYCARD, RAD23B, RBBP7, RCAN1,
RGCC, ROBO1, S100A2, S100P, SCG2, SCGB1A1, SCGB1D2, SCGB2A1, SCYL2, SDC2, SEL1L3, SELENOW, SERPINA3, SERPINB6, SERPINF1, SETBP1, SF3B3, SFRP1, SFTPA2, SGPP1, SIK1, SLC16A3, SLC1A1, SLC26A2, SLC2A5,
SLC39A6, SLC44A4, SLIT2, SLPI, SMC1A, SNAP25, SORBS2, SPDEF, SPOCK1, SRC, SRGN, SRSF1, STOM, STXBP2, SYNGR2, TARP, TCEAL9, TCIM, TEX10, TFF3, TFPI2, TGFBR2, TGM2, TM4SF1, TMEM45A,
TMPRSS2, TNC, TNFRSF11B, TNFRSF21, TOR1A, TOX3, TP63, TPM2, TPM4, TRIM29, TSPAN1, TUBB4B, TUBB6, TUT7, TXNDC9, VAMP8, VAPB, VWA5A, WFDC1, WFDC2, XPO7, YWHAQ, ZDHHC6

Down-regulated or lower (241):
AADAC, ABAT, ABCD4, ACKR3, ADA2, ADD3, ADGRF5, ADH1B, AHR, ALDOB, ANKRD11, ARHGEF40, ARRB2, ASPN, ASS1, ATG3, BEX1, C7, CBX6, CCDC85B, CCK, CCNB1IP1, CCND2, CCNG2, CD36,
CD83, CENPE, CERS6, CFP, CHST2, CLEC7A, CLU, COL10A1, COL5A2, COQ8A, CPB1, CPVL, CRISPLD2, CSPG5, CST3, CTH, CTNND1, CX3CR1, CYP1A1, CYP1B1, CYP26B1, CYP2E1, DACT1, DDIT3, DHCR7,
DHRS2, DIO1, DLX2, DMTF1, DNAAF2, DPYSL2, DSP, DTX4, EDNRB, EFHD1, EFNB2, EIF1AY, EIF3F, ELK3, ELN, ELOVL2, ENOPH1, ENPP1, EPHX1, ESF1, FABP4, FABP7, FAM169A, FBXL12, FBXO2,
FCN1, FGFR1, FOXG1, FOXN3, FXYD6, G0S2, GALC, GALNT3, GAS1, GAS7, GATA6, GCH1, GGH, GIMAP6, GNAS, GPR183, GPRC5B, GSPT2, HAT1, HAUS3, HBB, HERC5, HMGN3, HOPX, HSD17B2,
ID4, IFI44, IFI6, IGFBP2, IGFBP4, IGFBP5, IKZF1, IL11RA, IL1RN, INHBB, IQGAP2, IRF7, ITM2A, JAG1, JAM2, JMJD1C, KCNJ16, KCNJ8, KLF13, KLHDC2, LACTB2, LAMP5, LBP, LGALS2, LGR5,
LIPG, LMO2, LMO3, LRP4, LRRC8D, LYRM4, MAFB, MAP3K8, MARCKSL1, MCOLN1, METRN, MT1H, MT1X, MT2A, MTTP, MYCL, MYH10, NAP1L3, NLRP3, NMB, NPC2, NPTX2, NPY1R, NR2F1, NR2F6,
NUAK1, OAT, OBSL1, OXTR, PABPC4, PCK1, PEG3, PELI1, PIK3C2B, PIK3CD, PIKFYVE, PIP5K1B, PLAAT1, PLAAT3, PLAAT4, PLBD1, PLEKHO1, PLIN2, PLXNB2, PNISR, PNMA8A, POLG2, POLR3G, PPT1, PRKD3,
PROM1, PRSS3, PTGER4, PTX3, RAB29, RBP1, RCBTB1, RCOR1, REG1A, REG3A, RIPOR2, RNF144A, RNF19B, RNF44, RPA3, RRAGD, RSBN1, RSL1D1, S100A12, S100A7, SAMD4A, SC5D, SCPEP1, SELL, SHCBP1,
SLC27A5, SLC39A14, SNAPC1, SNX10, SORL1, SOX11, SPINK2, SPRED2, SRPX, ST3GAL5, STC2, STK10, STX11, SULT2A1, SUPV3L1, TAGLN, TCF7L1, TES, TFF2, TFPI, TIMM9, TLR4, TNFRSF10B, TNFRSF1B, TNFSF10,
TREM1, TRIB2, TRIM36, TSPAN13, TSPAN8, TUBB2A, TUBB2B, UBE2D1, UCHL1, VAMP1, VCAN, WT1, ZCCHC24, ZDHHC7, ZNF277, ZNF91

Gene list: Ethisterone
